CPC010 MCF7 24H-BRD-K18749194-10.0
Homo sapiens, Enrichr library LINCS L1000 Chem Pert

Set type: genes differentially expressed after treatment with a drug or compound
Resource: https://clue.io/

Up-regulated or higher (48):
- ABCA5 (ATP binding cassette subfamily A member 5)
- ABCA6 (ATP binding cassette subfamily A member 6)
- ADCY2 (adenylate cyclase 2)
- ADH5 (alcohol dehydrogenase 5 (class III), chi polypeptide)
- AGXT (alanine--glyoxylate aminotransferase)
- ALDH18A1 (aldehyde dehydrogenase 18 family member A1)
- APC2 (APC regulator of Wnt signaling pathway 2)
- APEH (acylaminoacyl-peptide hydrolase)
- ARHGAP11A (Rho GTPase activating protein 11A)
- ARL2BP (ARF like GTPase 2 binding protein)
- ASAP2 (ArfGAP with SH3 domain, ankyrin repeat and PH domain 2)
- ASRGL1 (asparaginase and isoaspartyl peptidase 1)
- ATAD2 (ATPase family AAA domain containing 2)
- ATP2B1 (ATPase plasma membrane Ca2+ transporting 1)
- B9D2 (B9 domain containing 2)
- BHLHE40 (basic helix-loop-helix family member e40)
- BTF3P11 (basic transcription factor 3 pseudogene 11)
- CALU (calumenin)
- CASP10 (caspase 10)
- CASP5 (caspase 5)
- CD40 (CD40 molecule)
- CD7 (CD7 molecule)
- CEP85 (centrosomal protein 85)
- CHRNG (cholinergic receptor nicotinic gamma subunit)
- CXCL9 (C-X-C motif chemokine ligand 9)
- DPT (dermatopontin)
- DYRK1B (dual specificity tyrosine phosphorylation regulated kinase 1B)
- FGA (fibrinogen alpha chain)
- GGA2 (golgi associated, gamma adaptin ear containing, ARF binding protein 2)
- GNAT3 (G protein subunit alpha transducin 3)
- HHEX (hematopoietically expressed homeobox)
- IGFBP1 (insulin like growth factor binding protein 1)
- IL22RA1 (interleukin 22 receptor subunit alpha 1)
- KCNN4 (potassium calcium-activated channel subfamily N member 4)
- KDM4C (lysine demethylase 4C)
- L1CAM (L1 cell adhesion molecule)
- LAMB4 (laminin subunit beta 4)
- NOX4 (NADPH oxidase 4)
- OPRM1 (opioid receptor mu 1)
- POU5F1P4 (POU class 5 homeobox 1 pseudogene 4)
- PPIG (peptidylprolyl isomerase G)
- PTPN22 (protein tyrosine phosphatase non-receptor type 22)
- SLC27A3 (solute carrier family 27 member 3)
- SMNDC1 (survival motor neuron domain containing 1)
- SNCA (synuclein alpha)
- TCF12 (transcription factor 12)
- TCOF1 (treacle ribosome biogenesis factor 1)
- TMT1A (thiol methyltransferase 1A)

Down-regulated or lower (39):
- CCHCR1 (coiled-coil alpha-helical rod protein 1)
- ECEL1 (endothelin converting enzyme like 1)
- ATRX (ATRX chromatin remodeler)
- APLNR (apelin receptor)
- PARD3 (par-3 family cell polarity regulator)
- ALPK1 (alpha kinase 1)
- ADAM17 (ADAM metallopeptidase domain 17)
- CTRL (chymotrypsin like)
- ARID4B (AT-rich interaction domain 4B)
- PTPN21 (protein tyrosine phosphatase non-receptor type 21)
- IFNA2 (interferon alpha 2)
- GFI1B (growth factor independent 1B transcriptional repressor)
- ARHGDIB (Rho GDP dissociation inhibitor beta)
- LAGE3 (L antigen family member 3)
- FOLH1 (folate hydrolase 1)
- FLAD1 (flavin adenine dinucleotide synthetase 1)
- GNRHR (gonadotropin releasing hormone receptor)
- ESR1 (estrogen receptor 1)
- ZXDC (ZXD family zinc finger C)
- AMD1 (adenosylmethionine decarboxylase 1)
- RAB31 (RAB31, member RAS oncogene family)
- P2RY13 (purinergic receptor P2Y13)
- CAPZA2 (capping actin protein of muscle Z-line subunit alpha 2)
- PLA2G2E (phospholipase A2 group IIE)
- DBP (D-box binding PAR bZIP transcription factor)
- ANGPT2 (angiopoietin 2)
- DIMT1 (DIM1 rRNA methyltransferase and ribosome maturation factor)
- KRT5 (keratin 5)
- ZXDB (zinc finger X-linked duplicated B)
- HFE (homeostatic iron regulator)
- ETF1 (eukaryotic translation termination factor 1)
- LOC440434
- CDK10 (cyclin dependent kinase 10)
- MYCBP (MYC binding protein)
- NFIB (nuclear factor I B)
- ASB4 (ankyrin repeat and SOCS box containing 4)
- ANKRD10 (ankyrin repeat domain 10)
- HAB1
- CSNK1A1 (casein kinase 1 alpha 1)
